CPC017 NPC 24H-tws119-10.0
Homo sapiens, Enrichr library LINCS L1000 Chem Pert

Set type: genes differentially expressed after treatment with a drug or compound
Resource: https://clue.io/

Up-regulated or higher (97):
AAGAB, ABCC5, ACD, ACO2, ADD3, AFF1, AHCYL2, APMAP, APOA1, ARHGAP28, ARHGDIB, ARHGEF12, ASB4, ASCL3, BAIAP3, BCL7C, BTF3P11, C1orf116, CAPG, CCND2, CEP104, CPOX, CTNNAL1, CTSE, DAXX,
DDX27, DECR2, DNMT1, DYSF, EI24, ENDOU, FGA, FOXN1, FRZB, GADD45B, GJD2, GPATCH3, GSAP, H2BC4, HACL2, HEMK1, HMGA2, IGHM, IKZF4, IL12A, IL13RA1, IMPG1, INKA2, INPP5B, INTS9,
IPPK, IVD, KCNK15, KLHL27, KRT5, KRT84, LIN7A, LMO4, LOC100508797, MAB21L1, MDN1, MRPL24, MYCBP2, NEU2, NOX1, NPAS1, NPHP4, NRSN2, NRTN, NSUN5P1, NUDT9, OCEL1, ODR4, PIP, PIP4K2A,
PLA2G2E, PPP2R5D, PRKX, PSMB1, PTPN21, RAD50, SFRP1, SNX11, TAF1A, TAF6, TBX2, TCTA, TEAD3, TFCP2, TFDP1, TMEM132A, TOMM34, TXNRD1, WSB1, YME1L1, ZNF287, ZNF451

Down-regulated or lower (99):
- GAPDH (glyceraldehyde-3-phosphate dehydrogenase)
- RFNG (RFNG O-fucosylpeptide 3-beta-N-acetylglucosaminyltransferase)
- MEST (mesoderm specific transcript)
- CEP83 (centrosomal protein 83)
- DCUN1D4 (defective in cullin neddylation 1 domain containing 4)
- BCLAF1 (BCL2 associated transcription factor 1)
- ENSA (endosulfine alpha)
- SRC (SRC proto-oncogene, non-receptor tyrosine kinase)
- CA12 (carbonic anhydrase 12)
- EPS8L2 (EPS8 signaling adaptor L2)
- DLAT (dihydrolipoamide S-acetyltransferase)
- ESYT1 (extended synaptotagmin 1)
- AQP1 (aquaporin 1 (Colton blood group))
- EIF1B (eukaryotic translation initiation factor 1B)
- EIF5A (eukaryotic translation initiation factor 5A)
- SUV39H1 (SUV39H1 histone lysine methyltransferase)
- DDX18 (DEAD-box helicase 18)
- CLU (clusterin)
- GSDME (gasdermin E)
- COL10A1 (collagen type X alpha 1 chain)
- ADARB1 (adenosine deaminase RNA specific B1)
- GPATCH8 (G-patch domain containing 8)
- PNLIPRP2 (pancreatic lipase related protein 2 (gene/pseudogene))
- BLCAP (BLCAP apoptosis inducing factor)
- EPM2AIP1 (EPM2A interacting protein 1)
- ETAA1 (ETAA1 activator of ATR kinase)
- EPS8 (EGFR pathway substrate 8, signaling adaptor)
- ARHGAP35 (Rho GTPase activating protein 35)
- ZNF862 (zinc finger protein 862)
- AKT1 (AKT serine/threonine kinase 1)
- PUF60 (poly(U) binding splicing factor 60)
- CDKN2A (cyclin dependent kinase inhibitor 2A)
- COL11A1 (collagen type XI alpha 1 chain)
- CD6 (CD6 molecule)
- HMGCS1 (3-hydroxy-3-methylglutaryl-CoA synthase 1)
- BHLHE40 (basic helix-loop-helix family member e40)
- ZWINT (ZW10 interacting kinetochore protein)
- AKAP9 (A-kinase anchoring protein 9)
- CPNE6 (copine 6)
- NPR2 (natriuretic peptide receptor 2)
- ATP2B2 (ATPase plasma membrane Ca2+ transporting 2)
- CRYGB (crystallin gamma B)
- DEXI (Dexi homolog)
- HFE (homeostatic iron regulator)
- PMPCA (peptidase, mitochondrial processing subunit alpha)
- IQGAP1 (IQ motif containing GTPase activating protein 1)
- ADAM2 (ADAM metallopeptidase domain 2)
- CSTF2T (cleavage stimulation factor subunit 2 tau variant)
- DNAL4 (dynein axonemal light chain 4)
- ST3GAL6 (ST3 beta-galactoside alpha-2,3-sialyltransferase 6)
- CCNF (cyclin F)
- CLCN7 (Cl-/H+ antiporter 7)
- ITGB3 (integrin subunit beta 3)
- FXR1 (FMR1 autosomal homolog 1)
- DYRK1B (dual specificity tyrosine phosphorylation regulated kinase 1B)
- CHD8 (chromodomain helicase DNA binding protein 8)
- CHKA (choline kinase alpha)
- ARHGEF6 (Rac/Cdc42 guanine nucleotide exchange factor 6)
- EPN1 (epsin 1)
- ATP6V0A2 (ATPase H+ transporting V0 subunit a2)
- AMACR (alpha-methylacyl-CoA racemase)
- NPBWR2 (neuropeptides B and W receptor 2)
- APBB2 (amyloid beta precursor protein binding family B member 2)
- HNRNPL (heterogeneous nuclear ribonucleoprotein L)
- CADM1 (cell adhesion molecule 1)
- APOBEC3G (apolipoprotein B mRNA editing enzyme catalytic subunit 3G)
- COL16A1 (collagen type XVI alpha 1 chain)
- H4C4 (H4 clustered histone 4)
- CHN2 (chimerin 2)
- ZNF91 (zinc finger protein 91)
- ARHGAP28 (Rho GTPase activating protein 28)
- NR2F6 (nuclear receptor subfamily 2 group F member 6)
- HADHB (hydroxyacyl-CoA dehydrogenase trifunctional multienzyme complex subunit beta)
- CYSLTR2 (cysteinyl leukotriene receptor 2)
- CLEC7A (C-type lectin domain containing 7A)
- CNTNAP1 (contactin associated protein 1)
- MIA2 (MIA SH3 domain ER export factor 2)
- ATXN7L1 (ataxin 7 like 1)
- CA4 (carbonic anhydrase 4)
- FGF2 (fibroblast growth factor 2)
- EPAS1 (endothelial PAS domain protein 1)
- REX1BD (required for excision 1-B domain containing)
- OPCML (opioid binding protein/cell adhesion molecule like)
- ADAMTS2 (ADAM metallopeptidase with thrombospondin type 1 motif 2)
- CEP68 (centrosomal protein 68)
- CRYGA (crystallin gamma A)
- RARB (retinoic acid receptor beta)
- ADCY2 (adenylate cyclase 2)
- CALM1 (calmodulin 1)
- HDAC6 (histone deacetylase 6)
- RUVBL1 (RuvB like AAA ATPase 1)
- PMP22 (peripheral myelin protein 22)
- ZNF821 (zinc finger protein 821)
- CDKN2D (cyclin dependent kinase inhibitor 2D)
- HBB (hemoglobin subunit beta)
- CAPN10 (calpain 10)
- BTF3 (basic transcription factor 3)
- CRYGC (crystallin gamma C)
- CORO1A (coronin 1A)
